Organism: Homo sapiens
Source: Harmonizome dataset Tahoe Therapeutics Tahoe 100M Perturbation Atlas
Set type: drug perturbation
Association: gene-drug perturbation associations by differential expression of gene following drug perturbation
Measurement: gene expression by RNA-seq

Increased expression (100):
MT2A RPS12 RPS3 RPS2 FTL SERPINE1 MSN EXT1 LIMA1 RPL12 RPS17 RPL35A PPP3CA RPL37A POTEF YBX3 STC1 CALD1 RPS8 DTNA EEF2 RPL36 RPS19 RPLP2 ENKUR
RPL9 RACK1 CD44 RPS7 RPL26 RPS13 TPM3 KISS1 RPL30 RPL31 RPL5 RPL36A RPL17-C18orf32 CDK17 ESM1 YBX1 TFPI RPL23 ITGA2 IGFBP3 SET RPLP0 RPS14 PALM2AKAP2 RPL18
CASP4 ADAM19 LDHA TXNIP ATP5F1E PFN1 PLAUR CD59 RPS4X RPL27 RPS27 RPL21 FOSL1 SLC25A3 EEF1G TXNRD1 LRFN5 UQCRB TIMP1 SPRED1 ANK3 MT1E RPL27A WWC1 PPIG
PRKG1 ENO1 UGCG PTPN12 MAST4 PHLDA1 RASA2 PSMA7 DDAH1 RPL28 HADHA SAMD3 RASSF8 CXCL8 COX6C SHANK1 PKIA CHMP5 MT1X NFE2L1 RPL7A RFX8 CCN2 B2M RPL11

Decreased expression (100):
VIM, GAPDH, AKAP12, HSP90B1, AHNAK, GPC6, MMP12, SLC8A1, PABPC1, PTMA, PLEKHA5, KDM3A, TMSB10, TRIO, DST, PTK2, INTS6, TANC2, PTCHD4, EFNA5, KCNMA1, ACTG1, HSPA5, SPAG9, APBB2,
MACF1, USP34, FUS, ABL2, FNDC3B, ZFAND3, RAD21, HNRNPA2B1, PARD3, NAP1L1, YWHAZ, TAOK1, GBE1, NABP1, UBR5, ADAMTS6, ANXA2, MED13L, MTHFD1L, EPB41L2, ALCAM, LPP, KCNQ5, CAVIN1, GNAS,
CDH13, BIRC6, PTPRG, ATXN1, SCD, GSK3B, CALM1, PRKCE, TRPS1, EMP1, AGAP1, PHACTR1, FBXO11, DEK, SP100, NAV1, KDM4C, DPYD, SSH2, ZNF804A, CD2AP, MYOF, CUX1, NALF1, CTNNA1,
KPNB1, MKI67, MKLN1, VCL, CDK12, RPL8, C2CD2, RBM39, BRIP1, NIPBL, ZSWIM6, EGR1, LIMS1, H1-0, IQGAP1, BNC2, RAB1A, SETD5, AP2B1, SUPT3H, NF1, NSD2, POLR2A, CANX, PHF3

Gene list: Almonertinib (hydrochloride)_LOX-IMVI
Almonertinib (hydrochloride) perturbation in LOX-IMVI cell line (Tahoe Therapeutics)
